Organism: Homo sapiens
Source: Enrichr library L1000 Kinase and GPCR Perturbations
Set type: genes differentially expressed after knockdown, knockout, mutation or overexpression of the named gene
Resource: https://clue.io/

Up-regulated or higher (300):
ABCD4, ACHE, ACKR2, ACVRL1, ADCY10, ADCYAP1R1, AKIRIN2-AS1, AMOT, ANGEL1, AP5Z1, APBA1, ASCL3, ASIC4, ASMTL-AS1, ATXN8OS, B3GALT5, BAIAP2L2, BOK, BPNT1, BTRC, C3orf36, C6orf15, CA5B, CABP5, CACNA1F,
CAPN10, CBFA2T2, CBL, CCDC57, CCDC82, CCKAR, CDKN2A-AS1, CEACAM21, CEP41, CFAP74, CHRD, CHRNA4, CHRNA6, CHRNB3, CHRNB4, CHRNE, CLTB, CRX, CRYGB, CSF1, CSF2, CTC1, CTF1, DCC, DIAPH2-AS1,
DKFZP434A062, DKFZP434C153, DLL3, DLX6, DNAH3, DNM2, DOC2A, DRD2, DTNB, DTX3, DYRK1B, E2F4, EDA, EEF1G, ELOA2, EPB41, EPB41L4A, EXOC7, FAM182B, FAM204A, FASLG, FCN2, FGF20, FLT3LG, FMO6P,
FOXE3, FOXN1, FOXN3-AS2, FRAS1, GABRG3, GABRQ, GARNL3, GCNT4, GHRHR, GML, GNAT2, GNRHR, GP5, GPATCH4, GPR137, GPR173, GRIA4, GRIN1, GRK1, GUCY1A2, H2AC18, H2BC13, H2BC17, H3C12, H4C2,
H4C4, H4C7, H4C8, HCCS, HCG9, HCN4, HDAC7, HECW1, HHLA1, HIVEP3, HLA-DOA, HOXD9, HPS1, HR44, HRH3, HTR3B, HYAL4, HYDIN, IFNA16, IFNA17, IFNA2, IFNA4, IGFALS, IL13, IL23A,
INE1, JAK3, KCNMB3, KCNQ3, KCNV2, KDM8, KIAA0509, KIF25-AS1, KLF15, KLHL18, KMT2A, KPLCE, KREMEN2, KRT35, KRT37, KRT85, KRTAP1-3, KRTAP2-4, KSR1, KXD1, L3MBTL1, LAMC3, LGALS13, LHCGR, LHX3,
LIM2, LINC01558, LOC100128640, LOC100130354, LOC100131825, LOC145678, LOC441601, LOC92249, LRIT1, LY6G6E, LYPLA2P1, MAP3K19, MAP3K9, MBL1P, MC5R, MINK1, MSH4, MSR1, MTSS2, MUC3A, MYF5, MYOG, NAPG, NCLN, NCR2,
NEU3, NEUROD4, NEUROG2, NFATC4, NFE2L2, NHLH1, NOVA2, NPFFR1, NPVF, NR2F6, NRL, OR10H2, OR10H3, OR12D3, OR2S2, OR2W1, OR5I1, OR7C1, OR7E156P, OR7E24, OTOF, OXT, PAX3, PCDH11X, PCDHGA1,
PCNX2, PCYT1A, PDE6A, PDGFB, PDHA2, PEX16, PIWIL1, PIWIL2, PKDREJ, PLAC1, PLCB2, PLEKHA8P1, PLSCR2, POU4F3, POU5F1P4, POU6F2, PPBPP2, PRDM5, PRLH, PROZ, PSG1, PSG3, PTPRJ, RAI1, RARG,
RASSF7, RBM19, RBMXL2, RBMY2FP, RCVRN, RGSL1, RIMS2, ROBO4, RPS16, RRH, RSPH6A, RTL10, SAMD4B, SHBG, SIRT6, SLC11A2, SLC25A30, SLC39A9, SLC49A3, SLC4A5, SLC5A5, SLC66A3, SLC8A1, SLC9A7, SNTG2,
SOCS1, SOX13, SOX30, SPATA6L, SPICE1, SPN, SPPL2B, SPR, SPTBN5, SRY, SSUH2, STAMBPL1, STAT2, STIMATE, SYT12, TAAR2, TAF6L, TAS2R7, TAS2R8, THAP9, THTPA, TIAM2, TLE6, TMEM143, TMSB10,
TNK2, TNR, TNXB, TRAF2, TREX2, TRIM46, TRPC5, TRPV1, TULP1, UBC, VAC14, VDAC1, VENTXP1, VIPR2, WIZ, WNT11, WNT6, ZC4H2, ZIC4, ZKSCAN8, ZMIZ2, ZNF41, ZNF528, ZNF816, ZSCAN32

Down-regulated or lower (300):
YIPF1, SCAPER, GATB, ELAC1, MYO7B, ALDOB, CCL21, PPP2R5A, GTSE1, DHPS, APC, ZNF639, SNCB, AP2S1, MTNR1A, IFNA6, PPARA, MACROH2A1, CIB2, METTL2B, MOBP, SLC5A2, RINT1, GEMIN4, ACTG1,
ARHGDIG, ARHGEF4, CEP295, CNKSR2, FBXO11, ALG12, NRXN3, RFC1, GPC1, JPH2, FOXJ2, KCNG1, FLJ11292, MEGF8, PRMT8, RPL13A, ZDHHC18, SULT4A1, DNM1, TIGD6, VIP, MNMIP1, CCDC121, KDM5A, UPK2,
HTT, COIL, SYNJ2, YIPF4, KIF26B, GRM1, FRMPD4, PTPN4, MRPS2, PCNT, P2RX2, GNAO1, CFAP45, NCAPH2, MTOR, RREB1, ZNF16, CHD5, CDC23, TAF12, CINP, PSORS1C1, R3HDM1, TTC38, PYGO1,
CRYBG2, MRPS11, CTCF, PRKAA2, PCDHGA11, IGHG1, NUP54, CMKLR1, TSPY1, RACK1, CDY1, PHF24, TSPAN2, CCT8L2, INVS, SPATA7, C16orf95, TAS2R10, ZNF235, PRKG2, IAPP, IMPG1, ATG5, HTR7P1, RNPS1,
CFAP46, MSH3, RIBC2, NRDE2, CDH9, USP48, RAB40AL, THAP3, AMELX, SSH1, NUP214, ALKBH4, SCAI, MYLK3, KLF12, NCR1, CCDC40, ZNF45, SLC25A17, CDK5RAP2, GIN1, NPEPPS, KCNJ14, TJP1, KCNV1,
POLG, PIGN, REEP2, CAMK2B, ITGB1, NDUFA2, EMILIN2, ADRA1A, TACC1, TRPC3, CYP2A7P1, ZNF318, EMC1, EYA4, SYNE1, CYRIB, C9ORF38, RPL34, CFAP43, TMF1, HPRT1, NOL10, ADGB, RPL5, ATP2B3,
VPS53, RPGRIP1L, EEF1B2, ZNF234, URB1, LOC1720, PHC3, PSPN, PIK3R5, ARMC8, LRRC41, BBIP1, ARHGAP26, DENND5B, HCRTR1, ZNF155, CCDC30, TMEM94, CEP63, LDB3, PLEKHM2, HTR6, OSGIN1, AAK1, SLC66A1,
GPR85, ST3GAL6, EDRF1, LOC100507164, CDH8, POP7, SNRPN, HOXA2, CPS1-IT1, GPI, RPL18, KIAA0319, HPCAL4, ZNF771, IGH, ORC3, CLSTN1, VAPB, HCRTR2, CUL3, MAP2K5, NPHS1, GRM3, FAM114A2, DNAI2,
L2HGDH, KIAA0408, RFPL1S, GPR32, ZC3H7B, CDC25C, DMXL2, XPNPEP3, LOC57399, POP4, AJAP1, BTBD7, IL25, NUDT6, SEPTIN4, RPS28, MECP2, TAPT1, MYBPC3, IFT27, EPHA5, SLC34A1, DGKQ, MCF2, ZNF34,
SRPK3, LRRN2, ULK2, GNB5, CADM4, GEMIN7, ARID1A, NUP50, KALRN, DUS4L, GAD2, RPN1, GABRA1, ARHGAP10, ABCB7, EML3, NDUFAF7, EBLN2, SLC19A4P, CDK13, COPS8, BTBD8, PDLIM5, BTC, KAT5,
AGK, ITGB3BP, INCENP, IGHA1, NAG18, CLASP1, SAP130, FAM224A, WNT8B, BFSP2, LSM5, ATG16L1, COPS6, HAUS5, MOGAT2, IL12B, RAB3A, SCAND2P, CDK5R1, GJA3, MRPL40, ZFAND1, ELOA, IRGC, ANKRD46,
ASB7, ENOX1, NRAP, CRH, RFX1, DOCK3, SLC9A6, MYL3, CCDC33, DELE1, PSME3IP1, TPT1, YME1L1, TXNDC15, PPIAL4A, SNIP1, FKRP, ZNF80, DLGAP1, GPR68, RBMX2, CAMK2A, PCGF3, GPR135, SRR

Set: AURKB knockdown 96h PC3
